Organism: Homo sapiens
Source: Enrichr library LINCS L1000 Chem Pert Consensus Sigs
Set type: genes differentially expressed after treatment with a drug or compound
Resource: https://maayanlab.cloud/sigcom-lincs/#/Download

Up-regulated or higher (238):
ABHD4, ACACA, ACTB, ACTC1, ADA, AGR2, AHCYL1, AHNAK2, AIM2, AKAP8L, AKR1B10, AKR1C1, AKR1C2, AKR1C3, ALDH1A1, ALDOC, ALG13, AMACR, ANKRD10, APOD, AQP5, ASNS, ATP2B4, BCHE, BLVRB,
BPHL, C1QA, C1QB, C1QTNF3, C1R, C1S, C3, CD34, CD81, CD99, CDC20, CDC42EP4, CDK19, CDR2L, CFB, CHODL, CLCA2, COG7, COL4A5, CP, CPA3, CREB1, CRYAB, CST7, CTSH,
CXCL10, CYB5A, DBP, DCAF7, DDIT3, DDIT4, DENND4C, DHCR7, DHX40, DNAJB9, DROSHA, DSG3, DSP, DSTN, DUSP10, EIF2AK3, ELL2, ELP1, ELP5, ENO2, ENPP2, F13A1, F3, FADS2, FBN2,
FGFBP1, FIS1, FKBP11, FSTL3, GALNT7, GATM, GJA1, GRIA2, GSAP, GSTA4, GSTP1, GZMB, HBD, HELZ, HERPUD1, HMGCR, HMGCS1, HPGD, HSPA2, HSPA8, HSPB7, HTR2B, IDI1, IGFBP2, IGFBP6,
IL1A, IL2RB, IL32, INSIG1, IRF8, IRS2, ITGB4, JMJD6, KDELR1, KLRK1, KMT5B, KRT14, KRT16, KRT6A, KRT6B, LAMB2, LBH, LCK, LCP1, LDLR, LIMA1, LSS, LTF, MAGED1, ME1,
MED1, MED13, MED24, MEIS1, MEIS2, MEOX2, MFAP5, MICAL3, MKNK1, MMP9, MOXD1, MPHOSPH8, MSMO1, MSRB2, MXRA7, NDRG1, NDUFA3, NEK7, NFATC3, NHERF1, NISCH, NPIPB3, NR0B1, NSDHL, NUP85,
NUPR1, NUSAP1, NXN, NYNRIN, OSBPL10, P4HB, PAWR, PAX5, PAX6, PBXIP1, PDE4DIP, PDGFC, PEG10, PFKM, PIK3C2A, PIN1, PKM, PLTP, POLR2J, PRF1, PSD4, PSG5, PSMD10, PTGDS, RABAC1,
RAD1, RASGRP1, RFC2, RGS16, RHOA, RNASE1, RPL10, RRAS, RTL8C, S100A14, S100A2, SCAF11, SCD, SCEL, SELENOP, SERPINB2, SERPINE2, SERPING1, SERPINH1, SETD5, SHMT2, SIAH2, SLC1A3, SLC2A1, SLC2A5,
SLC7A5, SLCO2B1, SORBS1, SPON1, SPON2, SPRR1B, SQLE, SRSF1, SSX1, STAB1, STK38L, SULF1, SULT1C2, SULT2A1, TCEAL9, TCF12, TCF4, TGFBR2, TIMP3, TMEM267, TNC, TNFAIP8, TNS3, TPD52L1, TPSAB1,
TPSB2, TRAF1, TRIM16, TTC3, TTN, UBE3C, UBL3, UGCG, VEGFA, WT1, YIF1A, ZKSCAN1, ZNF91

Down-regulated or lower (248):
ABHD10, ACAA1, ACAT1, ACOT9, ACP5, ADA2, ADGRF5, ADGRG6, ADGRL4, ADI1, ADIRF, AGPAT5, ALB, ALDH2, ALPL, ANAPC13, ANPEP, APOBEC3B, APOO, AQP9, AREG, ARHGAP29, ARHGAP32, ASAP2, ASCL1,
ATP1B3, ATP6V0B, ATP6V1D, BCAS1, BEX1, BID, BMP6, BTBD1, CA2, CA4, CAB39, CACNA2D3, CACYBP, CALCRL, CBFB, CCK, CCNE2, CD200, CD36, CD93, CDKN1B, CDKN2C, CEACAM7, CHST15, CLCA4,
CLDN5, CNOT9, COBL, COL9A2, COL9A3, COTL1, CRABP1, CSGALNACT1, CXCL8, CYBA, CYP4B1, DAXX, DEGS1, DHRS9, DIAPH2, DLD, DLK1, DNAJB4, DNMBP, EIF4E2, EIF5A, EMP2, ENOPH1, EPB41L4B, EREG,
EVI2A, F2RL1, FAM171A1, FBP1, FGFR2, FKBP1B, FOSB, FZD10, FZD6, G0S2, GAL, GALC, GIMAP6, GMFG, GNG11, GNG5, GSTM3, GTPBP8, HBB, HERC5, HERC6, HMGA1, HMOX1, HNRNPL, HSD17B2,
HSPA1A, IARS2, ICAM2, ID1, IFI44, IFI6, IFIT1, IL1R2, INSR, ISG15, ISYNA1, ITM2C, KLF4, KYNU, LAMP5, LEFTY1, LIN28A, LMNB1, LMO2, LRP4, LRRC17, LSM5, LXN, LY75, MAGEA3,
MAGEA6, MAP4K4, MBNL1, MDFIC, MFSD1, MFSD12, MGLL, MPC1, MRPL18, MS4A12, MT1E, MT1F, MT1G, MT1H, MT1HL1, MT1M, MT1X, MT2A, MTIF2, MUC2, MUC5AC, MX1, MX2, MYBL1, NANOG,
NAV2, NAXD, NETO2, NFIB, NFU1, NOLC1, NPTX1, NPTX2, NR2F6, NTRK2, NUP50, NUP93, NUTF2, OLFM1, ORM1, OSBPL11, PABPC4, PADI2, PARP12, PBX3, PDE10A, PDE4A, PDE4B, PDE8A, PDE9A,
PDGFA, PDGFRA, PLAC8, PLIN2, PLK1, PLLP, PODXL, POSTN, PPIF, PRKACB, PRKAR2B, PROM1, PRR7, PSMB10, PTDSS1, PTGER2, PTP4A1, QKI, RET, RGS5, RNASET2, RPA3, RPF1, RPS27L, RSAD2,
SAMHD1, SATB2, SCGB2A2, SCUBE2, SDC2, SECTM1, SERPINA1, SGK1, SH2B3, SH3BP4, SH3GLB1, SMYD2, SNX10, SP110, SPC25, SPR, SQOR, SRGN, SRSF6, STC1, TCIRG1, TCP1, TDP2, TDRD12, TFDP1,
TFPI, TFPI2, TGFA, THAP11, THBD, TLR4, TM4SF1, TMED5, TMEM158, TMT1A, TOMM34, TOR1A, TSPO, TSPYL5, UBR7, UGP2, VWF, WIF1, WNT5A, WWTR1, ZBTB18, ZEB1, ZNF423

Gene list: DM-55-3
